Young Astrocyte-Enriched Genes In Mouse Cortex PMID23954174
Homo sapiens, Enrichr library HDSigDB Human 2021

Study: PMID:23954174
Set type: gene signatures collected for Huntington's disease research
Resource: https://www.hdinhd.org/

Genes (319):
ABHD1, ABHD8, ACAD9, ACAP3, ACO1, ADRA1B, ADRA2A, AKAP6, AKR1E2, ALDH1A1, ALDH4A1, ALG3, ALYREF, AMPH, ANTKMT, ANXA6, APBA3, APC2, APLP1, APOC3, ARF3, ARL6IP1, ARPC4, ASPSCR1, ATP2B2,
ATP5F1E, ATP5F1EP2, ATP6V0D1, B3GAT1, BAALC, BBLN, BBS1, BCL7A, BCO2, BEX1, BEX2, BIRC5, BLOC1S2, BRICD5, BTD, CADM4, CAMK2N2, CAMKMT, CANX, CARHSP1, CCK, CCNE1, CD164L2, CD300LG, CD38,
CD44, CDCA7, CDIPT, CDKN2C, CDO1, CFAP126, CGREF1, CHCHD5, CHL1, CHST3, CHST7, CIDEB, CLCN6, CLIP3, CLPB, CLPTM1, CMTM7, CNIH2, CNPY3, COL9A2, COLQ, COQ4, COQ8B, COX6B2, CPXM1,
CRMP1, CTNNA2, CTSA, CTSB, CTXN1, CYBRD1, CYFIP2, DAB1, DAD1, DAP3, DBI, DCAKD, DDR1, DECR1, DHRSX, DLG1, DLG4, DNAI2, DNAJC14, DPF1, DPY19L3, DRC1, DRC4, DTX3, DYNLL2,
EIF4G1, ELF5, ELP4, EMID1, ENTR1, ERBB2, ERLIN2, ETNK2, EVL, EXTL2, FAM216A, FAM24A, FAM24B, FBXL18, FBXW8, FCHO1, FGFRL1, FKBP8, FLYWCH2, FMC1, FMC1-LUC7L2, FNDC5, FSD1, FUZ, FZR1,
G6PC3, GABBR1, GALNT4, GDAP1L1, GFAP, GFRA1, GNG3, GPT, GPX8, GRIN3A, GSTM4, GSTO2, GSTZ1, H3C13, H3C14, H3C15, HADHA, HBA1, HBA2, HEBP1, HEPH, HIGD2A, HIGD2B, HPX, HR,
HSD17B10, HSPB6, HSPBP1, HUNK, IFT122, IGSF21, IGSF3, IMPG1, IPO13, IQSEC2, ITFG2, KDM4A, LAMTOR1, LCAT, LIN52, LIX1, LMAN2L, LMO1, LRIG2, LRP11, LRP4, LRRC24, LRRC57, LYRM4, MAGI1,
MAOB, MAP3K5, MAPK1IP1L, MAPK8IP2, MARCKSL1, MCCC2, MCM9, MEAK7, MEG3, MGAT5B, MGRN1, MIA, MIMS2, MNS1, MORN2, MRPL35, MT3, MTA2, NAA38, NDN, NDUFA3, NFS1, NME5, NNAT, NOL12,
NOXO1, NPTXR, NR2C2AP, NRG1, ORAI1, OSCAR, OVOL2, PACRG, PDE4DIP, PKP3, PLCH1, PLEKHO1, POC1B-GALNT4, POLR1D, POLR2G, POMT2, PPFIA3, PPP1R14C, PPP2R5D, PQBP1, PRL, PRSS56, PSMB3, PTGES2, PTPRD,
PTPRF, RAC3, RASL10B, RASSF2, RBP1, RCC2, RGCC, RHPN1, RND2, RNFT2, RPRD1A, RRM2, RRP9, RTN1, RUNDC3A, S100A16, SAMD10, SAMD14, SATB1, SCG2, SCG5, SCN5A, SCRG1, SCRN1, SDF2L1,
SELENOW, SEMA5B, SERF1A, SERF1B, SFRP4, SGSM2, SHISAL1, SLC12A9, SLC14A1, SLC22A10, SLC22A25, SLC22A9, SLC25A1, SLC25A25, SLC25A44, SLC2A6, SLC30A6, SLC35A2, SLC43A2, SMARCA1, SMARCC1, SMPD3, SND1, SPC25, SPCS3,
SPRED1, SPRED2, SREBF2, ST8SIA1, STMN3, TAFA5, TAOK3, TBC1D12, TBCCD1, TBCEL, TCEAL3, TCEAL5, TECR, TET2, TIMM8B, TM7SF2, TM9SF4, TMCO6, TMEM106C, TMEM107, TMEM121, TMEM17, TMEM198, TMEM218, TMEM9,
TMPRSS11B, TOX3, TPBG, TRAPPC8, TRRAP, TTBK1, TTC5, UGDH, UHRF1, VANGL2, WASF1, WDR24, YJEFN3, ZBTB18, ZKSCAN2, ZNF385A, ZNF423, ZNF488, ZNF580
